Organism: Homo sapiens
Source: Harmonizome dataset Carcinogenome Chemical Perturbation Carcinogenicity Signatures
Set type: small molecule perturbation
Association: gene-small molecule perturbation associations by differential expression of gene following small molecule perturbation
Measurement: gene expression by L1000 assay

Decreased expression (7):
- PSMD10 (proteasome 26S subunit, non-ATPase 10)
- TRAPPC3 (trafficking protein particle complex subunit 3)
- SLC35A1 (solute carrier family 35 member A1)
- PTPRK (protein tyrosine phosphatase receptor type K)
- PLS1 (plastin 1)
- VIM (vimentin)
- REEP5 (receptor accessory protein 5)

Gene set: CRCGN015_MCF10A_48H:G19
2,4-dinitrotoluene 99.01 um perturbation at 48 h in MCF10A (Carcinogenome)
